# idiopathic urticaria DOID-1555 human GSE57178 sample 815

Organism: Homo sapiens
Source: Enrichr library Disease Perturbations from GEO
Set type: genes differentially expressed in disease samples or models against controls
Resource: http://www.ncbi.nlm.nih.gov/geo/

Up-regulated or higher (408):
AARS1, ABCE1, ABCF2, ABL2, ACSL4, ACTN1, ADAMTS1, ADAMTS9, ADAR, ADSL, AGPAT5, AIMP2, ALDH18A1, ALOX15, ALYREF, AMD1, ANPEP, APOL1, APOL2, APOL6, AQP3, AQP9, AREG, ARHGAP18, ARL4D,
ATP13A3, B4GALT5, BHLHE40, BRIX1, BTG3, BYSL, BZW1, BZW2, C1orf162, C1QBP, CA2, CBLB, CCDC59, CCL13, CCL18, CCL19, CCL2, CCL8, CCN1, CCR1, CCT2, CCT3, CCT5, CCT6A, CD180,
CD1C, CD274, CD52, CD53, CD69, CD93, CDC50B, CDH3, CDKN1A, CEBPD, CEMIP2, CH25H, CHD1, CHST11, CLEC4A, CMSS1, COA7, COL6A5, COL6A6, CRISPLD2, CTPS1, CTSC, CTSL, CYP1B1, CYTIP,
DAB2, DCAF13, DDX10, DDX18, DDX21, DDX3Y, DHX9, DIMT1, DKC1, DNAJA1, DNAJB11, DNTTIP2, DOK5, DPH3, DSG3, DTX3L, DUSP6, EBNA1BP2, EGR1, EIF1AY, EIF2S1, EIF3J, EIF4A1, EIF4A3, EIF5,
EIF5B, ETS2, FAP, FARSB, FCER1G, FCER2, FCGR2A, FCGR2B, FCGR3A, FERRY3, FGL2, FPR1, FPR2, FPR3, FST, G3BP1, GABPB1, GADD45B, GARS1, GCA, GFM1, GFPT2, GFUS, GLIPR2, GNA14,
GNG10, GNL2, GNL3, GNPNAT1, GPR183, GPX2, GREM1, GSDMC, GSPT1, GTPBP4, GYG1, GZMB, HAS2, HCK, HDGFL3, HEATR1, HEG1, HIF1A, HNRNPAB, HNRNPF, HPRT1, HRH1, HSPA4, HSPA5, HSPA8,
HSPD1, HSPH1, HYOU1, IARS1, ICAM1, IDH3A, IFI16, IFI30, IFNAR2, IGSF6, IL1R1, IL2RG, IL33R, IL4R, IL6, IL7R, IPO4, IPO7, IRF1, ITGAX, ITGB3, JCHAIN, JUNB, KDR, KLF10,
KPNA2, KRT6A, LAPTM5, LARP4, LCP1, LCP2, LDLR, LITAF, LMNB1, LPCAT3, LRRC32, LRRC59, LTV1, LYAR, LYN, LYZ, MARCHF3, MARS1, MAT2A, MCMBP, ME2, MEDAG, MIR21, MIR22, MMP12,
MRC1, MRPL20, MRPL3, MRTO4, MSN, MT1A, MT1DP, MT1E, MT1G, MT1JP, MT1M, MT2A, MTHFD1L, MTHFD2, MTRR, MYC, NAA15, NABP1, NAMPT, NAT10, NCF2, NDUFAF4, NFIL3, NIFK, NIP7,
NME1-NME2, NNMT, NOC3L, NOL10, NOLC1, NOP14, NOP16, NOP2, NOP58, NUDCD1, ODC1, OSMR, PA2G4, PAICS, PAK1IP1, PAK2, PANX1, PARP9, PDCD1LG2, PIGW, PIK3R3, PIM1, PIP4K2A, PITPNB, PLAU,
PLEK, PLK2, PLOD2, PLSCR1, PNO1, PNP, PNPT1, PODXL, POLR1A, POLR1B, POLR1C, PPA1, PPP1R3C, PPRC1, PRPF4, PRPS1, PSMD1, PSME3, PTGIS, PTGS2, PTPN2, PTPRC, PTX3, PUM3, PUS7,
RAB27A, RAB31, RAC2, RAN, RANBP1, RBMY2EP, RCN1, RGL1, RIOK1, RND3, RNF19B, RPF2, RPS4Y1, RRBP1, RRN3, RRP12, RRS1, RUVBL1, S100A8, S100A9, SCFD2, SCIMP, SDAD1, SECTM1, SEH1L,
SELE, SELL, SELP, SEMA3A, SERPINB1, SERPINE2, SGK1, SLC16A1, SLC16A7, SLC1A3, SLC20A1, SLC25A25, SLC2A14, SLC2A3, SLC39A14, SLC39A8, SLC43A3, SLC5A6, SLC7A5, SLC9B2, SLCO2B1, SLFN11, SNHG17, SNORA25, SNORA33,
SNORD12C, SNORD25, SNORD30, SNORD36B, SNORD45C, SNORD49A, SNORD5, SNORD6, SNORD78, SNORD79, SNORD80, SNRPD1, SOCS2, SOCS3, SOD2, SPRED1, SRFBP1, SRGN, SRM, SRPRB, SRSF3, SRSF7, STAT3, STEAP1, STEAP2,
STEAP4, STING1, STIP1, STK17A, STOM, TARS1, TASOR2, TCTN3, TFRC, TGFBR1, THBD, THBS1, TIGAR, TIMP1, TLR4, TNC, TNFAIP1, TNFAIP6, TNFRSF11B, TNFRSF1A, TREM1, TRIB1, TRMT6, TSPY4, TUBA1C,
TUBB6, TYR, UAP1, UBE2D1, UBE2G2, UBE2J1, UCK2, UGCG, UGDH, URB2, UTP14A, UTP15, UTP20, UTP4, UTY, VCAM1, VCAN, WARS1, WDR12, WDR3, WDR36, WDR43, WDR74, WDR89, XPO5,
XRN2, YARS1, YWHAG, ZFP36, ZNF267, ZNHIT6, ZPR1, ZYX

Down-regulated or lower (192):
SELENBP1, EBF1, ADH1B, SYNE1, CAB39L, KRT71, DEPTOR, MGP, GABRP, KRTAP4-2, AOX1, LCE2B, PDK2, CA6, LOC728323, IDH1, MIR224, FZD4, AADACL3, SH3BGRL2, CCNG2, ZBTB20, CRISP3, KLHDC2, OXR1,
TSPAN8, SCARA5, SNORD61, GJB6, CRYAB, GPAM, YPEL2, NUAK1, TP53INP1, KRTAP4-1, NCALD, OLFML1, KRT15, MUC15, SPRR2E, SNORD114-3, ATP6V1B1, ATP1B1, SDHAP1, BNIP3, ATOSA, ANKRD50, SOSTDC1, KRTAP4-11, LYVE1,
RBP4, SELENOP, LCE2A, CALHM5, OR2A4, TFCP2L1, STARD9, RNASE1, GSTM5, KRT74, DOCK9, ABCC9, ANGPTL1, VSIG4, KRT31, LDB2, SFRP1, TMEM63A, LAMC1, FAM114A1, ITGA2, ADD3, FBXO32, TIMP3, SLC44A2,
ARHGAP12, PLA2R1, BKGD, SESN3, KRT75, KRT25, KRTAP5-4, ABCA6, GPX8, LCE2D, ANKRD36C, KRTAP4-12, FABP4, ANKRD36B, APOD, TCP11L2, TSC22D3, CGNL1, SPRR2G, HSD17B11, DCD, FAXDC2, IGFBP5, SLC12A2, KRTAP4-8,
DCLK1, PNLIPRP3, SCGB1D2, MEOX2, SCGB2A2, KDM3A, ANKRD36, KRT19, FABP7, NEGR1, CYP39A1, ZC3H6, KRTAP4-7, VWF, EFEMP1, MBOAT1, KRT27, PLSCR4, ABCA8, KRTAP9-9, LCE2C, TMT1A, ADIPOQ, LGR5, ZNF521,
KLHL24, KRTAP11-1, TNS1, PPARGC1A, EEF2K, TCHH, FRZB, DKK2, PCMTD2, PDK3, TSPAN7, ALDH1A1, AGTR1, BOC, CD34, OSR2, LAMA2, SEMA3C, FHL1, PDGFRB, ADH1C, ZNF273, ADH1A, KRTAP4-4, PDCD4,
SLC14A1, COL1A1, PALMD, IFIT1, TMEM47, IGSF10, KRTAP1-1, ABCA9, CPE, PIP, SLC40A1, CAV1, BBS2, HBP1, PIK3IP1, SLC25A27, DGAT2L6, KRTAP4-9, THRSP, SPRR4, SPRR2F, TBX18, MUCL1, KRTAP4-5, PLEKHH2,
COL1A2, SESTD1, SVEP1, CD248, PECAM1, EXPH5, KRTAP9-8, NUPR1, COL3A1, MAMDC2, PSG4, ATP6V0A4, CXCL12, CYBRD1, IL16, SEMA3D, SFRP2

Study: GSE57178
